Organism: Homo sapiens
Source: Enrichr library LINCS L1000 Chem Pert
Set type: genes differentially expressed after treatment with a drug or compound
Resource: https://clue.io/

Up-regulated or higher (28):
- HUS1 (HUS1 checkpoint clamp component)
- CRB1 (crumbs cell polarity complex component 1)
- CBLL1 (Cbl proto-oncogene like 1)
- COCH (cochlin)
- C5 (complement C5)
- TCF12 (transcription factor 12)
- DTL (denticleless E3 ubiquitin protein ligase adapter)
- APOF (apolipoprotein F)
- NPHP4 (nephrocystin 4)
- TRIM13 (tripartite motif containing 13)
- EDA (ectodysplasin A)
- EIF3A (eukaryotic translation initiation factor 3 subunit A)
- NRSN2 (neurensin 2)
- PLXNA1 (plexin A1)
- FRZB (frizzled related protein)
- STX1A (syntaxin 1A)
- GLRX (glutaredoxin)
- BTBD2 (BTB domain containing 2)
- NRTN (neurturin)
- ASRGL1 (asparaginase and isoaspartyl peptidase 1)
- ABR (ABR activator of RhoGEF and GTPase)
- FZD2 (frizzled class receptor 2)
- FBXO24 (F-box protein 24)
- CUL5 (cullin 5)
- C2CD5 (C2 calcium dependent domain containing 5)
- IL22RA1 (interleukin 22 receptor subunit alpha 1)
- NEU2 (neuraminidase 2)
- CCDC91 (coiled-coil domain containing 91)

Down-regulated or lower (25):
AHNAK, ALDH18A1, AMACR, APEH, ARHGAP26, ARRB2, ATP5F1D, AURKA, BHLHE40, CA4, CALU, CARMIL1, CCR9, CLDN7, DPP6, DYNC2LI1, EIF4E2, FAM153A, HDAC6, HNRNPH2, HOXA11, HSPH1, MELK, SH3BP5, SMNDC1

Set: CPC014 HCC515 6H-gefitinib-10.0
